Gene set: LJP005 A375 24H-vemurafenib-3.33
Species: Homo sapiens
Database: Enrichr library LINCS L1000 Chem Pert
Set type: genes differentially expressed after treatment with a drug or compound
Resource: https://clue.io/

Up-regulated or higher (138):
ABHD4 ACKR3 ACTA2 ACTG2 AHNAK2 ALDH2 ALDH3A2 AMZ2 ANXA4 ASNS ASS1 ATF3 ATP1A2 BEX1 BEX4 BST2 BTG2 C1RL CBLB CCNG1 CDKN1A CES2 CFB COL11A1 COL21A1
COL4A5 COL8A2 CRYAB CX3CR1 CYP4B1 DAPK1 DDB2 DDX3Y DNAJB2 EFNA1 EPHX1 FCGBP FDXR FEZ1 FOLR1 FTH1 GAS6 GJA1 GOLGA8B GOLGA8H GPC1 GPC4 GPM6B GSTA4 GSTM3
GULP1 H2AC6 H2BC5 HMOX1 HOOK2 ID2 IFI6 IFITM1 IRF9 ISG15 ISYNA1 ITGAM LAMP2 LIMK2 LOX MAF MAGED2 MAGI2 MATN2 MEIS1 METRN MFAP5 MN1 MTSS1 MXRA5
MYL9 NEAT1 NOL3 NOTCH1 NREP NUPR1 OBSL1 OLFM4 ORAI3 OSBPL9 PCK2 PDLIM1 PIK3R1 PIR PLAGL1 PLEKHB1 POLI PROM1 PRUNE2 PTGS1 PTN PYCARD QPRT RABGAP1L RHOBTB1
RPS27L SAMSN1 SCGB2A1 SCNN1A SCRG1 SELENBP1 SERF2 SESN1 SH3BGRL SIDT2 SLC6A8 SLC7A11 SOX2 SOX4 SPATA20 SPG11 SPON2 SPP1 ST6GALNAC2 STK38L SULF1 SULT1A1 SULT1A2 SYBU TAGLN
TMEM47 TOX TOX3 TP53TG1 TPP1 TRIM22 TTC39A TUBB2B TYROBP UCHL1 YPEL5 ZMAT3 ZNF91

Down-regulated or lower (174):
ASF1B, PAX5, CDCA4, S100A9, CCNA2, MKI67, SFRP1, CXCL9, LIF, PRC1, MCM4, ITGB5, FANCI, CSGALNACT1, MELK, CENPU, KIF14, SHCBP1, CDC6, CEMIP2, ASPM, ATAD2, EXOSC9, DUSP5, KCNN4,
UBE2C, KIF20A, HAT1, STMN1, EIF4E, VRK1, BIRC5, COL4A2, RRM2, ETV1, TCL1A, PA2G4, CCL19, SMAGP, IGFBP4, TRBC1, CDC20, PLK4, NCAPG2, DTL, RRM1, PLK1, TRIP13, SPC25, EXO1,
RFC3, MYBL2, BRCA1, GTSE1, SRSF7, SMC4, CDC45, CKS2, HJURP, PLAT, TACC3, TPX2, CPVL, RFC2, FOSL1, CDCA3, BUB1, KRT81, CKS1B, MAD2L1, DLGAP5, SRSF3, NCAPG, ECT2, NFATC3,
NDC80, SUV39H1, PFKP, RFC5, UPP1, ESPL1, MCM5, GPRC5A, DKK1, STX1A, KIF18B, HMGA2, ZWINT, CDK2, RAD51, ITGA6, IGHD, CCNF, DUSP4, CENPE, EFHD2, MCM7, STC1, DCBLD2, NUSAP1,
HMGB1, CENPN, NCAPH, CDCA8, UBE2S, LMNB2, PCLAF, PHLDA1, APOBEC3B, TPM4, ETV4, CENPF, KIF15, CCNE2, YKT6, SLC20A1, DUSP6, CD24, TRAC, TGFBR2, IGF2BP3, CEP55, RAD51AP1, DEPDC1, EPHA2,
TM4SF1, GINS2, KIF23, HMGB2, BOP1, SPRY2, TMPO, AURKB, GZMK, SPRY4, LMNB1, TLR4, CAST, CIT, FEN1, TGM2, NEIL3, MGLL, DNMBP, PLAUR, SPTAN1, FOXM1, PAICS, AURKA, PDLIM5,
NT5E, KIF11, FABP5, EMP1, IER3, NEK2, CCN1, MALL, S100A2, PBK, CDC25A, CENPA, ANP32E, STK17A, CXCL1, BLM, MCM10, TTK, CDK1, RACGAP1, PHLDA2, IGHM, CXCL13, TOP2A
